# Relugolix_MIA PaCa-2

Organism: Homo sapiens
Source: Harmonizome dataset Tahoe Therapeutics Tahoe 100M Perturbation Atlas
Set type: drug perturbation
Association: gene-drug perturbation associations by differential expression of gene following drug perturbation
Measurement: gene expression by RNA-seq

Relugolix perturbation in MIA PaCa-2 cell line (Tahoe Therapeutics)

Increased expression (100):
TM4SF1, PSD3, ERRFI1, TXNRD1, GAPDH, EREG, BCAR3, DST, CAPRIN2, NFAT5, TSC22D1, ARHGAP5, WWTR1, VCL, ITGB1, CXCL8, EMP1, RAB27B, APP, SLC4A7, SEMA3A, STAT1, TMSB4X, RUNX1, SCD,
MACF1, F2R, GCLM, ENO1, CAPN2, BIRC2, BNIP3L, CSMD3, LDHA, PGK1, CFLAR, HIVEP3, GPAT3, DNTTIP1, CDCP1, DYNC1H1, NAMPT, ASAP1, IFIT3, TPT1, H1-0, PTTG1IP, SLK, ANTXR2, HOOK2,
UBC, CD44, SOD2, BZW1, HIF1A, PLK2, JMJD1C, KLF6, SVIL, CLTC, HSPA5, TFPI, USP12, AHNAK2, ZNF217, SLC20A1, BIRC3, TPM4, SPAG9, TLK1, PYGL, PLAUR, AHNAK, LPP, RPL4,
TRIP12, MINDY2, PTP4A2, SERPINB9, MYL12A, HSPA8, ANGPTL4, KRT18, EZR, PDE10A, MT1E, VMP1, CALR, AMPD3, RPS2, HPCAL1, PHLDB2, PJA2, AFF4, TMEM41B, SOCS6, CANX, ANKRD28, NGLY1, UPP1

Decreased expression (100):
- VIM (vimentin)
- TMSB10 (thymosin beta 10)
- POTEF (POTE ankyrin domain family member F)
- PTMA (prothymosin alpha)
- HSP90AA1 (heat shock protein 90 alpha family class A member 1)
- MT2A (metallothionein 2A)
- RPL35A (ribosomal protein L35a)
- DLG1 (discs large MAGUK scaffold protein 1)
- RPS19 (ribosomal protein S19)
- RPS6 (ribosomal protein S6)
- NUCKS1 (nuclear casein kinase and cyclin dependent kinase substrate 1)
- RPL23 (ribosomal protein L23)
- SEMA3C (semaphorin 3C)
- TNS3 (tensin 3)
- HMGA1 (high mobility group AT-hook 1)
- RNF213 (ring finger protein 213)
- ZFP36L1 (ZFP36 like 1 zinc finger CCCH-type)
- PABPC1 (poly(A) binding protein cytoplasmic 1)
- GBE1 (1,4-alpha-glucan branching enzyme 1)
- PFN1 (profilin 1)
- ZDHHC14 (zDHHC palmitoyltransferase 14)
- RPL36 (ribosomal protein L36)
- IMMP2L (inner mitochondrial membrane peptidase subunit 2)
- HLA-A (major histocompatibility complex, class I, A)
- INTS6 (integrator complex subunit 6)
- SP100 (SP100 nuclear body protein)
- SMC4 (structural maintenance of chromosomes 4)
- ZMYND8 (zinc finger MYND-type containing 8)
- RPL12 (ribosomal protein L12)
- ANKRD11 (ankyrin repeat domain 11)
- RAB7A (RAB7A, member RAS oncogene family)
- ANKRD12 (ankyrin repeat domain 12)
- ISG15 (ISG15 ubiquitin like modifier)
- WSB1 (WD repeat and SOCS box containing 1)
- TRA2A (transformer 2 alpha homolog)
- PTK2 (protein tyrosine kinase 2)
- HLA-B (major histocompatibility complex, class I, B)
- PCBP2 (poly(rC) binding protein 2)
- LOC102724023 (glutamine amidotransferase class 1 domain containing 3B)
- PIAS2 (protein inhibitor of activated STAT 2)
- RPS23 (ribosomal protein S23)
- RPL31 (ribosomal protein L31)
- P4HB (prolyl 4-hydroxylase subunit beta)
- S100A9 (S100 calcium binding protein A9)
- FTL (ferritin light chain)
- ATRX (ATRX chromatin remodeler)
- COL5A2 (collagen type V alpha 2 chain)
- ARID4B (AT-rich interaction domain 4B)
- HSPD1 (heat shock protein family D (Hsp60) member 1)
- TIMP2 (TIMP metallopeptidase inhibitor 2)
- LUC7L3 (LUC7 like 3 pre-mRNA splicing factor)
- RPL8 (ribosomal protein L8)
- TAPBP (TAP binding protein)
- RPS8 (ribosomal protein S8)
- EHBP1 (EH domain binding protein 1)
- TP63 (tumor protein p63)
- TXNIP (thioredoxin interacting protein)
- RBM25 (RNA binding motif protein 25)
- LRPPRC (leucine rich pentatricopeptide repeat containing)
- RPL11 (ribosomal protein L11)
- RPL28 (ribosomal protein L28)
- SRGAP1 (SLIT-ROBO Rho GTPase activating protein 1)
- DDX60L (DExD/H-box 60 like)
- DIAPH3 (diaphanous related formin 3)
- UACA (uveal autoantigen with coiled-coil domains and ankyrin repeats)
- TPI1 (triosephosphate isomerase 1)
- CENPF (centromere protein F)
- POLA1 (DNA polymerase alpha 1, catalytic subunit)
- TOMM20 (translocase of outer mitochondrial membrane 20)
- HSPB1 (heat shock protein family B (small) member 1)
- RPL19 (ribosomal protein L19)
- RPL35 (ribosomal protein L35)
- IFI6 (interferon alpha inducible protein 6)
- LGALS3 (galectin 3)
- AEBP2 (AE binding protein 2)
- EFNA5 (ephrin A5)
- HSPG2 (heparan sulfate proteoglycan 2)
- SON (SON DNA and RNA binding protein)
- EPHA4 (EPH receptor A4)
- RPLP2 (ribosomal protein lateral stalk subunit P2)
- RPS14 (ribosomal protein S14)
- ZMIZ2 (zinc finger MIZ-type containing 2)
- IFITM1 (interferon induced transmembrane protein 1)
- ATN1 (atrophin 1)
- OGDH (oxoglutarate dehydrogenase)
- ANP32B (acidic nuclear phosphoprotein 32 family member B)
- HNRNPA2B1 (heterogeneous nuclear ribonucleoprotein A2/B1)
- RPLP1 (ribosomal protein lateral stalk subunit P1)
- TNFRSF6B (TNF receptor superfamily member 6b)
- RPL37A (ribosomal protein L37a)
- FNBP1 (formin binding protein 1)
- UBAP2 (ubiquitin associated protein 2)
- RPS29 (ribosomal protein S29)
- NAP1L1 (nucleosome assembly protein 1 like 1)
- RPL34 (ribosomal protein L34)
- GCNT2 (glucosaminyl (N-acetyl) transferase 2 (I blood group))
- ZCCHC7 (zinc finger CCHC-type containing 7)
- TNFAIP2 (TNF alpha induced protein 2)
- RAD51B (RAD51 paralog B)
- PABPN1 (poly(A) binding protein nuclear 1)
